Set: CPC015 MCF7 24H-cgp 71683 hydrochloride-10.0
Species: Homo sapiens
Database: Enrichr library LINCS L1000 Chem Pert
Set type: genes differentially expressed after treatment with a drug or compound
Resource: https://clue.io/

Up-regulated or higher (197):
ABCA5 ACAP1 ACP1 ACP2 ACTG1 ACTN2 ADCYAP1 ADRA1A AGGF1 AHR AIMP2 AK2 AKIRIN2-AS1 AKR1A1 AKR1B1 AKR1C2 AKR7A2 ALDH7A1 AMACR AMT ANP32A AP2S1 APBB2 APEH APOL5
APOO ARHGAP25 ARHGAP33 ARHGAP35 ARHGEF3 ARID4B ASB4 ASMTL ASRGL1 ATP11B ATPAF2 ATRAID AZGP1P1 BAP1 BATF BCAT2 BHLHE40 BHMT BIRC2 BUB1 C11ORF48 C5 CA14 CA4 CACNA1D
CACNG4 CACNG5 CARMIL1 CAV2 CBLL1 CCDC106 CCHCR1 CCL25 CCR9 CD44 CDC20 CDH10 CDH15 CDHR1 CEP76 CFH CHEK1 CHMP1B CHN2 CHRNA9 CHST5 CNPY2 CNTN1 COLGALT2 COQ8A
COQ8B CORIN COX16 CPD CPED1 CPNE6 CREB1 CREBL2 CRISP1 CRTAP CRTC3 CRY2 CSN1S1 CTRB2 CYB5A CZIB DAG1 DENND2D DLGAP2 DNAI2 DNMT3L DPM2 DPYSL3 DSG2 DYNLT1
EDEM3 EFNB1 EIF6 ELAVL1 EN1 ENDOU ENSA ENTPD1 EP400 EPN2 EPOR ERLIN1 ERMP1 ESR1 ETV5 EZH1 FAM20B FBXL12 FCAR FCGR2C FERRY3 FOXC2 FOXE1 FOXF1 FOXRED2
FRS3 FSCN1 GCFC2 GDI2 GPR18 GTF2H3 GUCY1B1 GUCY1B2 H2BC21 HBEGF HCRTR2 HDAC6 HDGFL3 HEBP1 HEMK1 HLA-C HLF HNF4G HRC HSD17B11 HSPA13 IKBKB IKBKE IL16 JPT2
LAMB1 LAP3 MAIP1 MAP3K7 MAU2 MBNL1 MPIG6B MYRF NIPSNAP1 NPM1 OTOF PAX4 PCLAF PDLIM1 PKP3 PLCE1 PLS3 PMM2 PPARG PROS1 PSMB8 PTK2B RAC2 REEP5 RPA2
SDHAF3 SH3BP5 SLC25A13 SLC27A3 SLC52A1 SSBP2 STIMATE SYT11 TERF2IP TKFC TLCD3A TMEM39B TRAPPC3 TRMO UBE2C UBQLN2 UNC93B1 VWA7 YJU2 ZC3H7B ZDHHC11 ZNF287

Down-regulated or lower (177):
AAGAB, ACTB, ACTR5, ADAM3A, ADAM5, ADGRA2, ADGRE3, AFF1, AGER, AHCYL2, AKAP13, AKTIP, ALDH4A1, ALDOC, AMD1, AMH, ANGPT2, ANKHD1, ANKLE2, ANKRD2, ANXA3, APAF1, APPBP2, ARHGAP35, ARHGDIB,
ARHGEF12, ARL1, ARMC8, ASB1, ASGR1, ASTN1, ATP5MJ, ATP6V1D, ATP8B2, ATP8B4, ATP9A, BBS10, BCAR3, BCL6, BCL7C, BTN3A1, CACNG1, CACNG2, CAPN3, CCDC92, CD3G, CD47, CD7, CD84, CDC14A,
CDC14B, CDC16, CDC25A, CDC27, CDH18, CDHR5, CDK16, CDKL5, CENPA, CES3, CLEC5A, CLIC4, CLSTN1, CMA1, CNOT4, COCH, COL4A6, COPB2, CR2, CREBBP, CRYBB1, CTNNA1, CXCL2, CYP2C9, DAXX,
DBN1, DCAKD, DDX47, DEGS1, DLX4, DNAJC4, DOT1L, DPY19L2P2, DSP, DYNC1LI2, ELK4, ETF1, FAM120A, FAM53B, FERMT2, FKBP1A, FLAD1, FLJ11292, FOLH1, FXYD3, GABPB1, GABRG2, GAS7, GFI1B, GGCX,
GK, GML, GNAS, GPR161, GPR88, GPRC5B, GPX7, GRK3, GUCY1A2, H2AC4, H2AC6, H2AC8, H2BC5, HADHA, HNRNPC, HUNK, HUS1, HYOU1, IKBKE, ILF2, ITGB5, JMJD6, KEAP1, KIF22, KNG1,
KNOP1, KRTAP9-9, LAGE3, LBR, LINC01565, LLPH, LRRC41, LSR, MACF1, MAPK9, MAPKAPK5, MBTPS1, MFSD1, MOG, NALF2, NENF, NIBAN1, NPRL3, NR4A3, NRTN, OXCT1, P2RY13, P2RY2, PAFAH1B3, PATJ,
PHGDH, PMS2P1, PMS2P5, POP4, PPFIBP2, PPIA, PPP1R13B, PRKACA, PRKCI, PRUNE1, PTPN21, RETREG2, RREB1, SACK1E, SEC63, SHLD2, ST3GAL5, STAT5B, SYNE2, TAOK2, TIMM17B, TM6SF1, TRAM2, TRAPPC6A, UBE2L6,
ZC2HC1C, ZDHHC6
